ADAMTS4
Homo sapiens, Harmonizome dataset CM4AI KOLF21J CRISPRi Gene Perturbation Atlas

ADAM metallopeptidase with thrombospondin type 1 motif, 4. This gene encodes a member of the ADAMTS (a disintegrin and metalloproteinase with thrombospondin motifs) protein family. Members of the family share several distinct protein modules, including a propeptide region, a metalloproteinase domain, a disintegrin-like domain, and a thrombospondin type 1 (TS) motif. Individual members of this family differ in the number of C-terminal TS motifs, and some have unique C-terminal domains. The enzyme encoded by this gene lacks a C-terminal TS motif. It is responsible for the degradation of aggrecan, a major proteoglycan of cartilage, and brevican, a brain-specific extracellular matrix protein. The cleavage of aggrecan and brevican suggests key roles of this enzyme in arthritic disease and in the central nervous system, potentially, in the progression of glioma. [provided by RefSeq, Jul 2008] (NCBI Entrez Gene Database, 9507)

Set type: gene perturbation
Association: gene-gene perturbation associations by differential expression of gene A following perturbation of gene B
Measurement: gene expression by RNA-seq

Increased expression (295):
SEMG1 TLR8 SHISA7 MYBPC1 WNT9B AGBL1 SLC34A2 PRSS36 PF4V1 RASL11A SNAI2 MRAP CCDC68 CLIC2 TP73 HMGCLL1 DAND5 MYOM3 SHROOM1 PRSS51 CD48 SLC2A2 CFAP119 SPACA9 RHOJ
AGA-DT MISP3 LINC02762 PSD2 LOXHD1 TP53INP2 LANCL3 KCNK9 ADGRL4 CC2D2B CA1 PBOV1 DIRAS2 SPINT3 LMO2 C8orf48 SGPP2 SNPH BTBD18 CPT1A MAG PROB1 OXCT2 EPHX4 DNAH2
FETUB SERF1B C12orf71 SUSD2 DRGX HMX3 ADAT3 HIPK4 NPIPA5 ASGR2 SPINK14 HBM TBATA EVPL CD68 SPACA3 PTGER3 CXCL1 SFTPD TPSD1 SERTM1 ITIH2 PTGER2 LRRC10B ITIH6
LYVE1 PCDHB9 SPMIP2 ST6GALNAC1 SLC2A9 CYP2C8 PAPOLB ASB9 FER1L6 DOK2 NPVF ABCA8 OR7D2 TRPA1 RNF183 ROPN1B SAPCD1 TEX53 STRIT1 IRF2-DT RHEX SMIM43 SMIM35 GLYATL1B ACP4
VXN TMEM275 HAO2 GBP4 UTS2 OVOL1 GPR75 OR5P3 CD274 AGTR1 GIP ADGRE3 RAI2 OR52A5 CX3CL1 NXPH3 ADRB2 DCAF4L1 GJA9 MYT1L CLDN22 SLC9A2 SCRT1 CACNA1S CYP3A4
C10orf67 CD79A THPO VSX2 MAP1LC3B COX7A1 P2RY8 PON3 FOSB BTNL2 CPSF4L LCN2 KLF1 KAZALD1 ERICH6B WFDC1 WFDC8 HTR1E CDH10 CER1 SIT1 GABRB1 MPZL2 DES NPIPB15
FOXP2 CGB7 EBF3 ITGBL1 GOLGA8M ARHGAP20 GRIN1 TTLL10 RNF128 SST KLK6 STRC GNMT AKR7A3 RGS4 PRAC2 SLC25A34 IGIP NAT2 KLHDC1 SMPD1 TEX29 BCL2L15 INCA1 MUC7
TBX2 UTS2B SERPINI2 HLA-DOB MESP1 IL9R SLC17A8 LRRC3 VWF GPR68 TMEM255A OR13A1 PGM5 DCSTAMP CDCP2 GPRC5A PATE2 MMP13 ANGPTL5 TGM3 IFNK RERGL CCDC166 RTN4RL1 CLCNKA
LY6G5C PARP15 SYTL4 NLRP7 MEIOB POU3F2 GRM6 MNX1 ADGRF5 ANKRD30A NLRP3 GALNT9 NR2E1 ACTR3C JPH2 OXER1 VWC2L KCNK10 MYH11 MAP1LC3B2 TMEM177 PZP PLEKHH1 RASL10B RTN4R
COL6A3 SLC7A3 ARVCF NPIPB11 SCD5 KBTBD4 IL1R1 ATP5PO IRS4 ST6GAL2 TLL2 NAA80 SMARCD3 NEBL KLK5 RARB SERPING1 TECR ZBTB44 A1CF CBARP SNX3 ARL1 UNC13B MED25
DNAH10 HDAC10 BRF2 ARRDC2 MAP2K5 ABCA2 KLC3 ECEL1 ELAVL3 HSBP1L1 WNT3 SPDYE17 UBAP2 CDK12 PDGFD NCAM1 ERFE HGF SLC51B TTC19 PI4K2A ZNF225 BDKRB2 SLC37A1 STK17B
CLIC6 XK USP37 TMEM120A GAREM1 WRAP53 PDSS1 RETSAT EEF2K GPR160 MED17 C6orf62 SUPT16H FAM151B PODXL2 GRM4 S100A11 UTP18 MRPL17 OXNAD1

Decreased expression (101):
- CILP2 (cartilage intermediate layer protein 2)
- CPM (carboxypeptidase M)
- SOAT1 (sterol O-acyltransferase 1)
- PCDHGA10 (protocadherin gamma subfamily A, 10)
- NPB (neuropeptide B)
- SIRT2 (sirtuin 2)
- TMC3 (transmembrane channel like 3)
- RASGRF1 (Ras protein specific guanine nucleotide releasing factor 1)
- IFIH1 (interferon induced with helicase C domain 1)
- CYP46A1 (cytochrome P450 family 46 subfamily A member 1)
- BAIAP3 (BAI1 associated protein 3)
- RCSD1 (RCSD domain containing 1)
- SLC26A6 (solute carrier family 26 member 6)
- CHCT1 (CHD1 helical C-terminal domain containing 1)
- GSG1L (GSG1 like)
- WDR64 (WD repeat domain 64)
- GPR87 (G protein-coupled receptor 87)
- KCNT1 (potassium sodium-activated channel subfamily T member 1)
- GHRHR (growth hormone releasing hormone receptor)
- HAP1 (huntingtin associated protein 1)
- MEX3B (mex-3 RNA binding family member B)
- ISM2 (isthmin 2)
- FNDC5 (fibronectin type III domain containing 5)
- SOWAHD (sosondowah ankyrin repeat domain family member D)
- ARMC12 (armadillo repeat containing 12)
- NLRC5 (NLR family CARD domain containing 5)
- CDH12 (cadherin 12)
- GCOM1 (GCOM1, MYZAP-POLR2M combined locus)
- GLB1L2 (galactosidase beta 1 like 2)
- SPATA16 (spermatogenesis associated 16)
- HNRNPF (heterogeneous nuclear ribonucleoprotein F)
- CIZ1 (CDKN1A interacting zinc finger protein 1)
- CKMT2 (creatine kinase, mitochondrial 2)
- TMEM25 (transmembrane protein 25)
- RPL6 (ribosomal protein L6)
- AJUBA (ajuba LIM protein)
- RNH1 (ribonuclease/angiogenin inhibitor 1)
- TTC33 (tetratricopeptide repeat domain 33)
- CHMP1B (charged multivesicular body protein 1B)
- RNF212B (ring finger protein 212B)
- C16orf89 (chromosome 16 open reading frame 89)
- CD99L2 (CD99 molecule like 2)
- PKP3 (plakophilin 3)
- EXOC3L2 (exocyst complex component 3 like 2)
- ATP6V0A4 (ATPase H+ transporting V0 subunit a4)
- AOAH (acyloxyacyl hydrolase)
- FJX1 (four-jointed box kinase 1)
- CCR10 (C-C motif chemokine receptor 10)
- CACHD1 (cache domain containing 1)
- PMS1 (PMS1 homolog 1, mismatch repair system component)
- AAMP (angio associated migratory cell protein)
- TMEM260 (transmembrane protein 260)
- HAPLN3 (hyaluronan and proteoglycan link protein 3)
- PLXNC1 (plexin C1)
- PLIN5 (perilipin 5)
- SAXO4 (stabilizer of axonemal microtubules 4)
- FAM124B (family with sequence similarity 124 member B)
- CFAP46 (cilia and flagella associated protein 46)
- ZNF879 (zinc finger protein 879)
- SAMD14 (sterile alpha motif domain containing 14)
- PANK3 (pantothenate kinase 3)
- CABP1 (calcium binding protein 1)
- TGFB1I1 (transforming growth factor beta 1 induced transcript 1)
- OR2H2 (olfactory receptor family 2 subfamily H member 2)
- CD320 (CD320 molecule)
- SMYD2 (SET and MYND domain containing 2)
- MOB3A (MOB kinase activator 3A)
- ADAMTS4 (ADAM metallopeptidase with thrombospondin type 1 motif 4)
- HNRNPUL1 (heterogeneous nuclear ribonucleoprotein U like 1)
- SEC61G (SEC61 translocon subunit gamma)
- RPL22L1 (ribosomal protein L22 like 1)
- SPIDR (scaffold protein involved in DNA repair)
- OSTC (oligosaccharyltransferase complex non-catalytic subunit)
- USB1 (U6 snRNA biogenesis phosphodiesterase 1)
- GPT2 (glutamic--pyruvic transaminase 2)
- C2orf68 (chromosome 2 open reading frame 68)
- CUL4B (cullin 4B)
- MTCL3 (MTCL family member 3)
- SLC39A1 (solute carrier family 39 member 1)
- SUMO2 (small ubiquitin like modifier 2)
- TMSB4X (thymosin beta 4 X-linked)
- PIKFYVE (phosphoinositide kinase, FYVE-type zinc finger containing)
- FAM111A (FAM111 trypsin like peptidase A)
- STAC (SH3 and cysteine rich domain)
- CPNE1 (copine 1)
- PITPNM2 (phosphatidylinositol transfer protein membrane associated 2)
- KIFBP (kinesin family binding protein)
- BCL7B (BAF chromatin remodeling complex subunit BCL7B)
- HACD3 (3-hydroxyacyl-CoA dehydratase 3)
- SYTL1 (synaptotagmin like 1)
- SLC5A3 (solute carrier family 5 member 3)
- SFRP2 (secreted frizzled related protein 2)
- ZNF787 (zinc finger protein 787)
- MARVELD3 (MARVEL domain containing 3)
- MICAL3 (microtubule associated monooxygenase, calponin and LIM domain containing 3)
- DLAT (dihydrolipoamide S-acetyltransferase)
- PLCD3 (phospholipase C delta 3)
- HGS (hepatocyte growth factor-regulated tyrosine kinase substrate)
- CDCA8 (cell division cycle associated 8)
- RPL10A (ribosomal protein L10a)
- VRTN (vertebrae development associated)
